# Mouse hippocampus 14 months vs 20 months GSE48911 aging:386

Organism: Mus musculus
Source: Enrichr library Aging Perturbations from GEO
Set type: genes differentially expressed between older and younger samples
Resource: http://www.ncbi.nlm.nih.gov/geo/

Up-regulated or higher (120):
9630010G10Rik Actb Actg1 Aldoc Apod Apoe Atp1b1 Atp5f1b Atp5f1c Atp5mc3 Atp5pd Atp6v0c BC094435 C330006P03Rik Calm2 Camk2n1 Chgb Clk1 Clu Cntn1 Cox4i1 Cox5b Cox6a1 Cox6b1 Cox7a2
Cpe Cst3 Dpysl2 Eef1a1 Egr1 Eif4a2 Enc1 Fam107a Fos Fth1 Gapdh Glul Gm13430 Gm16374 GM19558 Gm4076 Gm5805 Gm6788 Gm8225 Gpm6a Gpm6b Hba-a2 Hbb-b1 Itm2b LOC100048552
LOC630855 Malat1 Mdh1 Mdh2 Meg3 Morf4l1 Morf4l1-ps1 Pfn2 Nckap1 Ndrg4 Nr4a1 Nsmf Pisd-ps1 Plekhb1 Plp1 Plpp3 Ppia Mbp Prnp Ptgds Ptma Qdpr Snurf Rpl13 Rpl13a
Rpl18a Rpl23 Rpl23a Rpl26 Rpl3 Rpl31-ps12 Rpl31-ps17 Rpl35a Rpl37a Rpl37rt Rpl38 Rpl39 Rpl4 Rpl6 Rpl7a Rpl8 Rpl9 Rplp1 Rps14 Rps15 Rps17 Rps2 Rps23 Rps27a Rps28
Rps29 Rps3a1 Rps4x Rps5 Rps6-ps4 Selenop Serinc1 Sgk1 Slc25a3 Slc25a4 Snap25 Sparcl1 Srsf5 Tmsb4x Tpt1 Ttr Tuba1a Tuba1b Ubb-ps Uba52

Down-regulated or lower (480):
Aars1, Abhd17a, Abr, Aco2, Actl6b, Actr3, Actr3b, Adcy1, Adgrb1, Adgrb2, Adgrl1, Ak5, Ank, Ap1b1, Ap2a1, Ap2b1, Ap2m1, Apbb1, Hap1, Aplp1, Aplp2, Arf3, Arf4, Arf5, Arhgap33,
Arhgdia, Arid1a, Arl8a, Arpc4, Atg9a, Atp1a1, Atp1a3, Atp1b2, Atp5mk, Atp5pb, Atp5pf, Atp6ap1, Atp6v0a1, Atp6v0b, Atp6v0d1, Atp6v1a, Atp9a, B3GNT1, Bex1, Bhlhe22, Brsk1, Bsn, C030034E14Rik, C1ql3, C1qtnf4,
Cacnb3, Cadm1, Cadm4, Cadps, Calr, Caly, Camk2a, Camk2b, Camk2n2, Camkv, Camta1, Camta2, Capns1, Carm1, Cbx6, Ccni, Cd200, Cdh2, Cdk5r1, Celsr2, Cend1, Cep170b, Cfl1, Chd3, Chd5,
Chmp1a, Chrm1, Chst1, Cic, Ckmt1, Clcn4, Cldn11, Clip3, Clstn1, Clstn3, Cmip, Cnih2, Copg1, Coro2b, Cox5a, Cplx2, Cpne6, Cracdl, Crmp1, Crym, Csde1, Csnk2b, Cspg5, Cstf2t, Ctbp1,
Ctdnep1, Ctsd, Ctxn1, Cx3cl1, Cyp46a1, Dbn1, Dctn1, Dctn2, Ddn, Ddx3x, Dgkg, Dlg2, Dlg3, Dlg4, Dlgap1, Dlgap3, Dnajc5, Dnm1, Drap1, Dtx3, Eef1a2, Eef1b2, Eef2, Efnb3, Efr3a,
Ehd3, Ehmt2, Ei24, Eid1, Eid2, Eif1b, Elmod1, Elovl5, Emc10, Eno1b, Eno2, Epb41l1, Epn1, Erdr1x, Fabp5, Faim2, Fam131a, Fam219a, Fbxl16, Fgf13, Fkbp8, Flot2, Flywch1, Foxg1, Frrs1l,
Gaa, Gabarap, Gabbr1, Gabra1, Gabra5, Gad1, Galnt16, Gfap, Ghitm, Git1, Glrb, Gm11847, Gm14419, GM19420, GM19550, Gm3150, Gm3579, GM3601, Gnai2, Gnb2, Golga7, Gpr162, Gpr37l1, Grb2, Gria1,
Grik5, Grin1, Grina, Grk2, Gsk3a, Gstm5, Gstp1, H3f5, Hdac5, Hivep2, Hk1, Hmgn2-ps1, Hnrnph2, Hnrnpul1, Hprt1, Hras, Hsp90ab1, Hsp90b1, Hspd1, Hsph1, Icam5, Igfbp2, Igfbp4, Igsf8, Ina,
Ipo13, Iqschfp, Iscu, Itfg1, Itpka, Jph4, Jund, Kcnab2, Kcnmb4, Kctd13, Kctd17, Kdelr1, Khdrbs3, Kif1a, Kifc2, Klc1, Klc2, Klhl2, Klhl26, Lamp1, Ldhb, Lhx2, Lingo1, Lmo4, Lrp11,
Lrrc4b, Lrrc58, Ly6h, Maged1, Magee1, Mal2, Map1a, Map1lc3a, Map4, Map7d1, Mapk3, Mapk8ip1, Mapk8ip3, Mapre3, Mapt, Mast3, Mat2b, Megf8, Mid1ip1, Mink1, Mlf2, Mmp17, Mras, Mrtfa, Mt3,
Psap, Mtch1, Myadm, Nalf1, Ndrg3, Ndufa6, Ndufb10, Ndufs3, Necab2, Nedd4, Nefm, Nell2, Neurod6, Nfe2l1, Nlgn2, Nmnat2, Nnat, Npdc1, Nptx1, Nrgn, Nrsn1, Nt5dc3, Nudt3, Olfm1, Oxct1, Pacsin1,
Pafah1b1, Pagr1a, Paip2, Palm, Pcbp1, Pcdh20, Pcdhga10, Pcp4, Pcsk1n, Pdap1, Pdia3, Pdk2, Pdxp, Pea15a, Pfkl, Pfkm, Pfn1, Pgm2l1, Phpt1, Phyhip, Phyhipl, Pip5k1c, Pkm, Pld3, Plppr2,
Plppr4, Pls3, Pltp, Pnkd, Pnma8b, Podxl2, Polr2m, Ppm1e, Ppm1g, Ppp1cb, Prdx6, Prickle2, Prkar1b, Prkce, Prkcg, Prmt8, Prpf8, Prrt1, Psd, Psma4, Psmb5, Psmb7, Psmc4, Psmc5, Ptk2b,
Ptms, Ptprn, R3hdm2, R3hdm4, Rab11a, Rab5c, Rab6a, Rab6b, Rabac1, Rad21, Rad23b, Rap1gds1, Rasgef1a, Rasgrp1, Rasl10b, Rcn2, Reep5, Retreg2, Rheb, Rhob, Rimbp2, Cck, Rnf208, Rnf44, Rnu7,
Rogdi, Rph3a, Rpl22, Rpl28, Rplp2, Rraga, Rrp1, Rtn1, S1pr1, Sar1b, Sbf1, Scaf1, Scamp1, Scamp5, Scg2, Scn1b, Scn2a, Scn3b, Scoc, Sdhc, Senp3, Septin3, Septin5, Set, Sez6l2,
Sgta, Sh3bgrl, Sh3glb2, Shank3, Shisa4, Sirpa, Ski, Slc17a7, Slc22a17, Slc24a2, Slc24a3, Slc25a22, Slc25a23, Slc30a3, Slc6a17, Slitrk1, Smarca2, Smarcc2, Sncb, Snph, Sowaha, Sparc, Spock2, Sptbn2, Sptbn4,
Sqstm1, Add1, Srebf2, Ssbp4, Sst, Stk25, Stmn2, Stmn3, Strn4, Stum, Stxbp1, Sult4a1, Sumo1, Susd4, Sv2a, Sv2b, Svop, Swi5, Syn1, Syn2, Syp, Syt11, Syt13, Tafa5, Tbc1d10b,
Tecr, Thy1, Timp2, Tle5, Tma7, Tmbim6, Tmcc2, Tmem130, Tmem131, Tmem132a, Tmem147, Tmem151a, Tmem179, Tmem59l, Tnks2, Tomm6, Tppp, Trim3, Trim32, Trp53i11, Tspan13, Tspan3, Tspyl1, Tspyl4, Ttc7b,
Ttyh1, Ttyh3, Tubb2b, Tubb4a, Tusc3, Ube2e1, Ube2n, Ubl7, Ubqln4, Unc5a, Uqcrc1, Uqcrfs1, Usp11, Usp22, Usp46, Vamp2, Vbp1, Vcp, Vgf, Vstm2l, Wasf1, Wbp2, Wdr1, Wfs1, Ywhae,
Ywhag, Zcchc18, Zfp365, Zmiz2

Study: GSE48911
